Differentially Expressed Genes In Hippocampus Of HD Q175 Mice PMID26900923
Homo sapiens, Enrichr library HDSigDB Human 2021

Study: PMID:26900923
Set type: gene signatures collected for Huntington's disease research
Resource: https://www.hdinhd.org/

Genes (1130):
AAK1, ABCA6, ABCA7, ABCA8, ABHD1, ABHD6, ABI1, ABI2, ABLIM2, ABR, ABRACL, ACAP2, ACAP3, ACOT1, ACOT2, ACOT7, ACSL3, ACSL6, ACSM5, ACTR2, ACVR1, ACVR1C, ACY3, ADA, ADAM11,
ADAM19, ADAM8, ADAMTS2, ADAMTS8, ADCY1, ADCY2, ADCY5, ADCY9, ADGRB1, ADGRB2, ADGRF4, ADGRG1, ADGRL1, ADGRL4, ADI1, ADORA1, AFMID, AGAP2, AGFG2, AGPS, AGTR1, AHCYL1, AIG1, AKAP8L, ALCAM,
ALDH1A1, ALDH3A2, ALOX12B, AMH, AMIGO3, ANAPC2, ANAPC5, ANGPT1, ANKRD13B, ANKRD33B, ANKS1B, ANLN, ANO2, ANO3, ANTXR2, ANXA11, ANXA7, AOC2, AP1G2, AP1S1, AP2A2, AP2B1, APOD, ARC, AREL1,
ARF3, ARHGAP12, ARHGAP24, ARHGAP39, ARHGDIA, ARHGEF17, ARHGEF2, ARHGEF25, ARHGEF26, ARL10, ARL15, ARPC2, ARPC3, ARPC4, ARPC5, ARPP21, ARR3, ARRB2, ARRDC4, ASAP2, ASB8, ASL, ASPNAT, ASRGL1, ATAD2B,
ATF6, ATP1A2, ATP1A3, ATP1B1, ATP1B2, ATP2A2, ATP2B1, ATP2B2, ATP6V1B1, ATP6V1G2, ATP8B2, ATP9A, ATRAID, AXL, B3GALNT2, B4GALNT4, B4GAT1, BAALC, BAIAP2, BAIAP3, BAMBI, BCAN, BCHE, BCL11A, BDNF,
BHLHE40, BMP1, BOK, BRD9, BRINP1, BRINP3, BRPF1, BRS3, BSCL2, BSN, BTBD9, BTG1, BUB1B-PAK6, BUB3, C1QL2, C2CD2L, C2CD4A, C2CD4B, CA11, CA4, CABLES2, CABP7, CACNA1A, CACNA1G, CACNA2D3,
CACNB1, CACNB2, CACNG8, CADM2, CALCR, CALM1, CALM2, CALM3, CAMK1D, CAMK2A, CAMK2B, CAMK2D, CAMK2N1, CAMK2N2, CAMKK1, CAMKK2, CAMKV, CAMTA1, CAMTA2, CAP2, CAPN5, CAPZA2, CARHSP1, CASR, CBX4,
CBX8, CCDC134, CCDC28B, CCDC3, CCDC88B, CD109, CD151, CD200, CD24, CD36, CD82, CD99L2, CDC25B, CDC40, CDC42EP1, CDC42SE2, CDH24, CDHR1, CDK14, CDK18, CDK9, CDKN1C, CDR2, CEBPA, CEBPB,
CELF2, CELF5, CEROX1, CFAP100, CFAP221, CFB, CGREF1, CHDH, CHGB, CHIA, CHL1, CHN1, CHRD, CHRM1, CHRM3, CHRNB1, CHST1, CIDEA, CITED2, CLDN12, CLDN14, CLDN22, CLDN24, CLEC11A, CLEC1A,
CLEC9A, CLMP, CLSTN2, CLU, CMPK2, CNIH2, CNIH3, CNKSR2, CNNM1, CNOT12, CNTNAP1, CNTNAP2, COBLL1, COL16A1, COL20A1, COL4A1, COL5A2, COL9A2, COMMD7, COPS7B, COQ10B, CPE, CPLX2, CPNE4, CPNE6,
CPNE7, CPNE9, CPOX, CPT2, CRACD, CRACDL, CRIM1, CRYZL2P, CSNK1A1, CTBP2, CTNNA1, CTNNB1, CTSL, CTSV, CTTN, CTTNBP2, CTXN1, CTXND1, CUL7, CX3CL1, CYBRD1, CYFIP2, CYGB, CYP26B1, CYP27A1,
CYP51A1, CYTH1, DAB1, DAGLA, DBH, DBP, DCLK1, DCLK3, DDN, DDX46, DGAT2L6, DGKZ, DHCR24, DHRS1, DHX33, DIRAS2, DIXDC1, DKK3, DLG4, DLGAP1, DMPK, DMTN, DNAH5, DNAJB5, DNAJC21,
DNM1, DNPEP, DOC2B, DOCK11, DOCK4, DPF3, DPP6, DPY19L3, DPYSL5, DRC1, DRD5, DUSP1, DUSP15, DUSP18, DUSP26, DUSP5, ECE2, EDIL3, EFEMP1, EFNB3, EFR3A, EFTUD2, EGR2, ELL, ELL2,
EMILIN2, ENC1, ENO2, ENPP6, EPB41L4A, EPHA10, EPHA4, EPHA5, EPHA6, EPHA7, EPHX1, EPOP, EPOR, ERC2, ERF, ETNK2, ETV3, EVC2, EVI2A, EXTL1, FAAH, FABP7, FADS1, FAH, FAM131A,
FAM13A, FAM13C, FAM163B, FAM219B, FAM222A, FBXL16, FBXO3, FBXO33, FBXW7, FDFT1, FEZ2, FGF1, FHIP1A, FHL1, FIBIN, FKBP14, FLII, FLOT1, FMNL1, FMNL2, FOLH1, FOLH1B, FOSB, FOXP2, FRAT1,
FRAT2, FRMD5, FRMD6, FRZB, FSTL5, FUZ, GAB2, GAB4, GABRA4, GABRA5, GABRB3, GABRD, GABRQ, GADD45B, GALNT11, GALNT17, GALNTL6, GALR2, GAP43, GDA, GDI1, GFOD1, GFRA1, GFRA2, GIT1,
GJA1, GJB1, GLRA2, GLRA3, GLTP, GLUL, GNAI1, GNAI2, GNAQ, GNB4, GNG11, GNG12, GNG4, GPC1, GPC3, GPCPD1, GPM6B, GPR137C, GPR155, GPR19, GPR63, GPRC5B, GPSM1, GRB14, GREM1,
GRHPR, GRIA1, GRIA2, GRIK3, GRIK5, GRIN1, GRIN2C, GRIPAP1, GRK4, GSG1L, GSN, GUCY2F, GUCY2GP, HABP4, HAPLN4, HCN3, HHIP, HIPK4, HIVEP2, HMGCR, HOMER3, HOXC6, HPCA, HPCAL1, HPN,
HS3ST4, HSD11B1, HSDL2, HSPA14, HTR4, HTR5A, HTR7, HTRA4, HTT, IDO2, IER2, IER5, IER5L, IFT80, IGF2-AS, IGFBP2, IGFBP4, IGFBP5, IGLON5, IGSF1, IGSF9B, IL27RA, ILK, INCA1, INKA2,
INSIG1, INTS4, IP6K2, IQGAP2, IQSEC2, IQSEC3, IRS4, ISOC1, ITGA11, ITPKA, ITPR1, IYD, JPH1, JPH4, JSRP1, JUN, KALRN, KBTBD11, KCNA1, KCNAB1, KCNAB2, KCNC1, KCNC3, KCNF1, KCNH3,
KCNH4, KCNIP2, KCNIP4, KCNJ9, KCNK4, KCNN2, KCNQ5, KCNS2, KCTD1, KCTD15, KCTD17, KCTD4, KHNYN, KIAA1755, KIF17, KIF5C, KIFBP, KIT, KITLG, KIZ, KL, KLC2, KLF10, KLHL13, KLHL2,
KLHL34, KLHL5, KLK8, KNOP1, KPTN, KRI1, KRT9, L3MBTL1, LARGE1, LATS2, LCT, LDB1, LDLR, LEFTY1, LEFTY2, LGI4, LHPP, LIMD2, LINGO1, LINGO3, LMO4, LONP2, LPL, LRATD1, LRATD2,
LRRC10B, LRRC20, LRRC3, LRRN1, LRRN3, LRRTM2, LSM11, LSM8, LTA4H, LUM, LYN, LYNX1, LYNX1-SLURP2, LYPD1, LZTS3, MACROD1, MAGED2, MAGEL2, MAPK1, MAPK10, MAPK3, MAPK4, MARCHF8, MARCKS, MAS1,
MASP1, MAST3, MATN2, MB21D2, MBD4, MCM3AP, MCM6, MCUB, MEIS1, MET, METTL17, METTL26, MGAT5B, MGLL, MICAL2, MICOS10-NBL1, MIEF1, MIEF2, MINDY1, MINK1, MIR124-1HG, MKNK2, MMP17, MMP21, MOB3C,
MPPED1, MPV17L, MRAP2, MRGPRE, MRPL33, MSANTD3-TMEFF1, MSH3, MSMO1, MSRA, MTA2, MTCH2, MTUS2, MUC6, MVD, MXD1, MYL6B, MYLK3, MYO1H, MYT1, NAA40, NAB2, NAGK, NALCN, NAPA, NBL1,
NCALD, NCAN, NCDN, NCKAP1, NCS1, NDRG2, NECAB3, NECTIN3, NELL2, NEO1, NET1, NETO1, NEUROD2, NEUROD6, NFE2L3, NFKBIZ, NFX1, NFYA, NHLH1, NIFK, NIPAL3, NKX2-8, NOD1, NORAD, NOS1AP,
NPAS4, NPHP4, NPR1, NPTN, NPTX1, NPY, NR1D1, NR3C2, NR4A3, NRCAM, NRN1, NRP2, NSDHL, NSF, NT5DC3, NTNG2, NTSR1, NTSR2, NUMBL, NYAP1, OCIAD2, ODF2, OGN, OLFM1, OLIG1,
OLIG2, ONECUT1, ONECUT2, OPRD1, OPRL1, ORAI2, ORAI3, OSBPL5, OTOF, OTOGL, OVGP1, OXSR1, P2RX5, P2RX6, P2RY4, PACSIN1, PAFAH1B3, PAGR1, PAK6, PARM1, PARP12, PARP4, PAX2, PCDH1, PCDH10,
PCDH11X, PCDH11Y, PCDH15, PCDH19, PCDHAC1, PCDHGB6, PCDHGC5, PCNX2, PCSK2, PDE1C, PDE2A, PDE4B, PDLIM5, PER1, PER3, PERM1, PEX5L, PGBD5, PGM5, PHACTR2, PHF20L1, PHYHIP, PI4KA, PIP4K2C, PIP5K1C,
PITPNM2, PIWIL2, PJA2, PLA2G2F, PLAGL1, PLBD2, PLCB1, PLCE1, PLCH1, PLCH2, PLCZ1, PLD3, PLEKHA2, PLEKHB2, PLEKHG5, PLK2, PLK5, PLPP2, PLPP3, PLPPR1, PLS3, PLSCR4, PLXNA1, PLXNA3, PLXNC1,
PNCK, PNISR, PNKD, POFUT4, POLG, POU3F1, POU6F1, PPFIA2, PPFIA3, PPM1E, PPP1CB, PPP1R14A, PPP1R1A, PPP1R1B, PPP1R3B, PPP1R3C, PPP1R7, PPP1R9B, PPP2R2C, PPP2R5C, PPP3CA, PPP3R1, PPP4R4, PPP6R1, PRADC1,
PRICKLE1, PRICKLE2, PRKACB, PRKCA, PRKCB, PRKCE, PRKCG, PRKCQ, PRMT2, PROKR2, PRPS1, PRPSAP1, PRRG1, PRRG3, PRRT2, PRSS52P, PRUNE2, PRX, PSAT1, PSD, PTCD1, PTGS2, PTK2B, PTMS, PTPN3,
PTPRD, PTPRF, PTPRK, PTPRO, PXDN, R3HDM1, RAB6B, RAB9B, RABGAP1L, RACGAP1, RAD21, RAD52, RAMP3, RAPGEF2, RAPGEFL1, RASD1, RASD2, RASGEF1A, RASGRP1, RASL10A, RASL11A, RASL11B, RAVER2, RBFOX1, RBFOX3,
RBM28, RBM43, RCAN3, RCN1, RCVRN, RDX, RELL1, RFC5, RFLNB, RFTN1, RGS11, RGS12, RGS7BP, RGS8, RHBDF1, RHOBTB2, RIMBP2, RIMKLB, RIN1, RIPOR1, RIT2, RND2, RND3, RNF166, RNF180,
RNF43, RNGTT, RNPEP, ROBO3, RPH3A, RPRM, RPS6KA4, RPS6KA5, RPS6KL1, RRAGB, RRM2B, RSPO1, RSU1, RTKN2, RTL3, RTL8A, RTL8B, RTL8C, RTN4R, RWDD3, RXRG, RYR2, S100B, S1PR1, SALL2,
SAMD14, SART3, SBNO1, SCAPER, SCCPDH, SCML4, SCN1B, SCN3A, SCN3B, SCN4B, SCN7A, SCN9A, SCUBE1, SDC2, SDF4, SDS, SEC14L1, SEC14L2, SEC24D, SEMA3A, SEMA4A, SEMA4D, SEMA7A, SENP2, SEPTIN11,
SEPTIN3, SEPTIN5, SERINC5, SERPINB8, SERPINF1, SERPINF2, SERTAD1, SFMBT2, SFSWAP, SFXN5, SGPP2, SH3BGRL3, SH3BP1, SH3BP5, SH3GL2, SH3GL3, SH3KBP1, SHANK1, SHANK3, SHISA6, SHKBP1, SHROOM1, SIPA1L1, SIRT2, SKAP2,
SLA, SLC10A7, SLC17A7, SLC1A2, SLC20A1, SLC24A2, SLC25A22, SLC25A23, SLC25A27, SLC2A9, SLC30A2, SLC39A2, SLC45A3, SLC4A4, SLC5A6, SLC6A15, SLC6A8, SLC7A14, SLC8A2, SLC9A4, SLC9D1, SLCO3A1, SLITRK1, SMAD3, SMARCD3,
SMOC1, SNAP25, SNAPC4, SNCAIP, SNPH, SNTB2, SOCS5, SORCS1, SORCS3, SORT1, SOSTDC1, SOX8, SPAG5, SPATA2L, SPATS2L, SPINK8, SPINT2, SPON1, SPPL3, SPRED2, SPTSSA, SQLE, SRC, SRD5A1, SREBF2,
SRF, SSC5D, SSTR1, ST6GALNAC5, ST8SIA5, STAC2, STAT6, STC1, STIM2, STK26, STPG1, STRA6, STXBP5L, STXBP6, STYK1, SUSD6, SV2B, SYN3, SYNE1, SYNPO, SYPL1, SYT1, SYT12, SYT7, SYT9,
TACC2, TAFA1, TAL1, TAMALIN, TANC1, TBC1D9B, TBCE, TCF12, TEAD1, TECTB, TEKT1, TERT, TEX15, TGFA, THBD, THBS3, THEM6, THPO, THSD4, TIMM22, TIMP2, TLE1, TM6SF2, TMC3, TMEFF1,
TMEM121B, TMEM132E, TMEM163, TMEM178A, TMEM198, TMEM200A, TMEM209, TMEM210, TMEM215, TMEM97, TMIE, TMPRSS5, TMPRSS6, TMSB4X, TMTC1, TMTC4, TNFRSF25, TNIP2, TNXA, TNXB, TP73, TPPP, TRAFD1, TRAK2, TRANK1,
TRHDE, TRIB2, TRIM2, TRIM37, TRIM9, TRMT2B, TRPA1, TRPC6, TRPC7, TRPV2, TSPAN13, TSPAN5, TTC19, TTL, TTLL11, TTLL3, TTYH1, TUBA1A, TUBA1B, TUBA4A, TUBB, TYRO3, TYRP1, UBA3, UBE2E1,
UBTF, UCN3, UMODL1, UNC13A, UNC13B, UPK1A, USP11, VAMP1, VAT1, VIPR1, VSIG2, VWA1, VWA5A, WASF1, WASHC2A, WASHC2C, WASL, WDR41, WDR6, WDR90, WFS1, WIPF3, WIZ, WLS, WNK4,
WNT16, WNT2, WNT7B, WSB1, WSCD2, XPR1, YPEL4, YWHAH, ZAP70, ZBTB2, ZBTB43, ZBTB8B, ZC3H3, ZCCHC12, ZCCHC18, ZCCHC24, ZEB2, ZFAND2B, ZFP57, ZFPM1, ZGLP1, ZMAT5, ZMYND8, ZNF317, ZNF423,
ZNF488, ZNF512, ZNF706, ZSCAN2, ZSWIM5
